Gene list: BRD-K95435023_-666_A375_6.0_h_10.0_um
Species: Homo sapiens
Database: Harmonizome dataset LINCS L1000 CMAP Signatures of Differentially Expressed Genes for Small Molecules
Set type: small molecule perturbation
Association: gene-small molecule associations by differential expression of gene following small molecule perturbation
Measurement: gene expression by L1000 assay

Increased expression (126):
1060P11.3, ACKR3, ADM, ALB, ARHGEF2, ARL4C, ARMCX1, ASS1, ATF3, BACH2, BIRC3, BMP2, BTG2, BTG3, CADM1, CCL20, CCNG2, CD163, CD36, CD55, CDC50B, CDKN1A, CHI3L1, CRABP2, CSF2RB,
CTSE, CX3CL1, CXCL1, CXCL2, CXCL3, CXCL8, CYP4B1, DDIT3, DDIT4, DIPK1A, DNAJB9, DOK5, DUSP1, EFNA1, EGFL6, F2RL1, FOLR1, FOS, FXYD6, GABRP, GALNT3, GATA6, GDF15, GPNMB, GRK5,
HDAC9, HES1, HMOX1, HSPA6, ICAM1, IER3, IGHD, IGHM, IGL, IL1R1, IL6, INSIG1, ISG20, JAG1, JUN, JUNB, KLF5, KLF6, KRT19, KRT23, LAMB3, LTB, MAFF, MFAP5, MIR22HG,
MMP7, MT1E, MT1F, MT1X, MTSS1, NAV2, NFKBIA, P2RX5, PCSK1, PDGFRA, PEG3, PELI1, PID1, PLIN2, PLPP3, PMAIP1, PPP1R15A, PTN, PTX3, RABGAP1L, RAPGEF5, RBP4, RGCC, RIPK2, RPS6KA2,
SCG5, SCGB1D2, SCGB2A1, SCGB2A2, SELENBP1, SLC2A6, SMAD3, SNAI2, SOD2, SQSTM1, STC1, STON1, SULF1, TNFAIP3, TNIP1, TP53BP2, TRIB1, TRPS1, VEGFA, VNN1, VTCN1, WIPI1, XIST, ZC3H12A, ZFP36,
ZFP36L1

Decreased expression (72):
- SLC26A2 (solute carrier family 26 member 2)
- COL4A2 (collagen type IV alpha 2 chain)
- AKR7A2 (aldo-keto reductase family 7 member A2)
- KDM5D (lysine demethylase 5D)
- CTSH (cathepsin H)
- HOXC6 (homeobox C6)
- GALNT14 (polypeptide N-acetylgalactosaminyltransferase 14)
- NME4 (NME/NM23 nucleoside diphosphate kinase 4)
- PLA1A (phospholipase A1 member A)
- HMGCS1 (3-hydroxy-3-methylglutaryl-CoA synthase 1)
- AKAP12 (A-kinase anchoring protein 12)
- BEX1 (brain expressed X-linked 1)
- AKR1C3 (aldo-keto reductase family 1 member C3)
- SPARC (secreted protein acidic and cysteine rich)
- IGFBP7 (insulin like growth factor binding protein 7)
- SET (SET nuclear proto-oncogene)
- NPY (neuropeptide Y)
- CRYBG1 (crystallin beta-gamma domain containing 1)
- NR2F2 (nuclear receptor subfamily 2 group F member 2)
- LAMC1 (laminin subunit gamma 1)
- FSTL1 (follistatin like 1)
- PRSS23 (serine protease 23)
- CDH2 (cadherin 2)
- MGST2 (microsomal glutathione S-transferase 2)
- SRSF6 (serine and arginine rich splicing factor 6)
- GPX3 (glutathione peroxidase 3)
- EDNRB (endothelin receptor type B)
- ICMT (isoprenylcysteine carboxyl methyltransferase)
- LBR (lamin B receptor)
- AXL (AXL receptor tyrosine kinase)
- YWHAB (tyrosine 3-monooxygenase/tryptophan 5-monooxygenase activation protein beta)
- ALCAM (activated leukocyte cell adhesion molecule)
- RPS11 (ribosomal protein S11)
- BST2 (bone marrow stromal cell antigen 2)
- CCNF (cyclin F)
- LDHB (lactate dehydrogenase B)
- DDX3Y (DEAD-box helicase 3 Y-linked)
- SORD (sorbitol dehydrogenase)
- TYMS (thymidylate synthetase)
- RPS4Y1 (ribosomal protein S4 Y-linked 1)
- CDK6 (cyclin dependent kinase 6)
- TMEM106B (transmembrane protein 106B)
- SERPINB9 (serpin family B member 9)
- SRC (SRC proto-oncogene, non-receptor tyrosine kinase)
- EIF1AY (eukaryotic translation initiation factor 1A Y-linked)
- TSPAN8 (tetraspanin 8)
- PRKCA (protein kinase C alpha)
- KIF20A (kinesin family member 20A)
- BIRC5 (baculoviral IAP repeat containing 5)
- EPB41L2 (erythrocyte membrane protein band 4.1 like 2)
- DKK1 (dickkopf Wnt signaling pathway inhibitor 1)
- CCNA2 (cyclin A2)
- TOP2A (DNA topoisomerase II alpha)
- ECI2 (enoyl-CoA delta isomerase 2)
- SERPINE2 (serpin family E member 2)
- AKAP7 (A-kinase anchoring protein 7)
- CCND1 (cyclin D1)
- PLK1 (polo like kinase 1)
- CYTL1 (cytokine like 1)
- TARBP1 (tRNA guanosine 2 -O-methyltransferase TARBP1)
- MXRA7 (matrix remodeling associated 7)
- CST3 (cystatin C)
- GATM (glycine amidinotransferase)
- ARL6IP5 (ARF like GTPase 6 interacting protein 5)
- LIG1 (DNA ligase 1)
- HSPA1A (heat shock protein family A (Hsp70) member 1A)
- DEFB1 (defensin beta 1)
- MLEC (malectin)
- UBE2S (ubiquitin conjugating enzyme E2 S)
- SKIC8 (SKI8 subunit of superkiller complex)
- IFITM2 (interferon induced transmembrane protein 2)
- FXYD2 (FXYD domain containing ion transport regulator 2)
